# BRD-K22832646_-666_HEPG2_6.0_h_10.0_um

Organism: Homo sapiens
Source: Harmonizome dataset LINCS L1000 CMAP Signatures of Differentially Expressed Genes for Small Molecules
Set type: small molecule perturbation
Association: gene-small molecule associations by differential expression of gene following small molecule perturbation
Measurement: gene expression by L1000 assay

Increased expression (29):
- PTX3 (pentraxin 3)
- CD9 (CD9 molecule)
- CEP15 (centrosomal protein 15)
- POSTN (periostin)
- MXRA5 (matrix remodeling associated 5)
- SULF1 (sulfatase 1)
- CD52 (CD52 molecule)
- H2BC12 (H2B clustered histone 12)
- CEMIP (cell migration inducing hyaluronidase 1)
- THY1 (Thy-1 cell surface antigen)
- CDH11 (cadherin 11)
- GREM1 (gremlin 1, DAN family BMP antagonist)
- PCDH17 (protocadherin 17)
- H2BC5 (H2B clustered histone 5)
- CRIP2 (cysteine rich protein 2)
- 1060P11.3
- CTSK (cathepsin K)
- CDC42EP3 (CDC42 effector protein 3)
- TXNDC9 (thioredoxin domain containing 9)
- PFDN5 (prefoldin subunit 5)
- TPSB2 (tryptase beta 2)
- CRABP2 (cellular retinoic acid binding protein 2)
- LOX (lysyl oxidase)
- EMP1 (epithelial membrane protein 1)
- CLC (Charcot-Leyden crystal galectin)
- TRIM2 (tripartite motif containing 2)
- COL11A1 (collagen type XI alpha 1 chain)
- COL1A1 (collagen type I alpha 1 chain)
- H2AC6 (H2A clustered histone 6)

Decreased expression (23):
- CTSC (cathepsin C)
- COL4A6 (collagen type IV alpha 6 chain)
- CTSH (cathepsin H)
- CST3 (cystatin C)
- ALDH1A2 (aldehyde dehydrogenase 1 family member A2)
- PARP2 (poly(ADP-ribose) polymerase 2)
- SVIL (supervillin)
- TGFBI (transforming growth factor beta induced)
- COL4A5 (collagen type IV alpha 5 chain)
- PFKFB3 (6-phosphofructo-2-kinase/fructose-2,6-biphosphatase 3)
- PAPOLA (poly(A) polymerase alpha)
- SPOCK2 (SPARC (osteonectin), cwcv and kazal like domains proteoglycan 2)
- ALOX5AP (arachidonate 5-lipoxygenase activating protein)
- REEP5 (receptor accessory protein 5)
- PWP1 (PWP1 homolog, endonuclein)
- RPS6KA1 (ribosomal protein S6 kinase A1)
- TFPI2 (tissue factor pathway inhibitor 2)
- HSPA1A (heat shock protein family A (Hsp70) member 1A)
- FUT8 (fucosyltransferase 8)
- BASP1 (brain abundant membrane attached signal protein 1)
- SOAT1 (sterol O-acyltransferase 1)
- CD55 (CD55 molecule (Cromer blood group))
- SRPX (sushi repeat containing protein X-linked)
